# CAG Length-Dependent Genes In 10 Mon Mouse Liver PMID26900923

Organism: Mus musculus
Source: Enrichr library HDSigDB Mouse 2021
Set type: gene signatures collected for Huntington's disease research
Resource: https://www.hdinhd.org/

Genes (49):
- Actc1 (actin, alpha, cardiac muscle 1)
- Atp2a1 (ATPase, Ca++ transporting, cardiac muscle, fast twitch 1)
- Obscn (obscurin, cytoskeletal calmodulin and titin-interacting RhoGEF)
- Cmya5 (cardiomyopathy associated 5)
- Slpi (secretory leukocyte peptidase inhibitor)
- Akap6 (A kinase anchor protein 6)
- Casq1 (calsequestrin 1)
- Upp1 (uridine phosphorylase 1)
- Cacna1s (calcium channel, voltage-dependent, L type, alpha 1S subunit)
- Ak1 (adenylate kinase 1)
- Tnni2 (troponin I, skeletal, fast 2)
- Tspan13 (tetraspanin 13)
- Pgam2 (phosphoglycerate mutase 2)
- Scn4b (sodium channel, type IV, beta)
- Scn4a (sodium channel, voltage-gated, type IV, alpha)
- Apobec2 (apolipoprotein B mRNA editing enzyme, catalytic polypeptide 2)
- Atf3 (activating transcription factor 3)
- Sypl2 (synaptophysin like 2)
- Rtn2 (reticulon 2 (Z-band associated protein))
- Atp1a2 (ATPase, Na+/K+ transporting, alpha 2 polypeptide)
- Mybpc1 (myosin binding protein C, slow-type)
- Ryr1 (ryanodine receptor 1, skeletal muscle)
- Fxyd6 (FXYD domain-containing ion transport regulator 6)
- Lrrc2 (leucine rich repeat containing 2)
- Ppp1r3a (protein phosphatase 1, regulatory subunit 3A)
- Hspb7 (heat shock protein family B (small) member 7)
- Txlnb (taxilin beta)
- Htt (huntingtin)
- Flnc (filamin C, gamma)
- Actn3 (actinin alpha 3)
- Pygm (muscle glycogen phosphorylase)
- Cox7a1 (cytochrome c oxidase subunit 7A1)
- Twnk (twinkle mtDNA helicase)
- Rbbp5 (retinoblastoma binding protein 5, histone lysine methyltransferase complex subunit)
- Ldb3 (LIM domain binding 3)
- Fabp3 (fatty acid binding protein 3, muscle and heart)
- Mybpc2 (myosin binding protein C, fast-type)
- Ttn (titin)
- Lpl (lipoprotein lipase)
- Coro6 (coronin 6)
- Tnnt1 (troponin T1, skeletal, slow)
- Fry (FRY microtubule binding protein)
- Fsd2 (fibronectin type III and SPRY domain containing 2)
- Alpk3 (alpha-kinase 3)
- Nrap (nebulin-related anchoring protein)
- Perm1 (PPARGC1 and ESRR induced regulator, muscle 1)
- Ankrd23 (ankyrin repeat domain 23)
- Acta1 (actin alpha 1, skeletal muscle)
- Rpl3l (ribosomal protein L3-like)

Study: PMID:26900923
